# Telotristat

Organism: Homo sapiens
Source: Enrichr library LINCS L1000 Chem Pert Consensus Sigs
Set type: genes differentially expressed after treatment with a drug or compound
Resource: https://maayanlab.cloud/sigcom-lincs/#/Download

Up-regulated or higher (243):
A2M, ACAT2, ACTG2, ACTN1, ADGRE5, AHCY, AK4, AKR1B10, ALDOB, AMDHD2, ANO10, ANPEP, APLP1, ARG1, ARID5B, ASPH, ATP5F1D, AZIN1, AZU1, BBOF1, BBOX1, BCL2A1, BHLHE41, BID, BIK,
BIRC3, BLNK, C1S, C2CD2, CAMK2N1, CASP2, CASP3, CAST, CBX6, CCL18, CCL20, CD200, CDK14, CDT1, CEACAM6, CEACAM8, CFB, CFD, CIAO3, CKB, CNN1, COCH, COL6A2, COL6A3, CORO1A,
CRIP1, CRISP3, CRNN, CTSG, CTSZ, CX3CL1, CXADR, CXCL1, CXCL12, CXCL2, CXCL3, CXCL5, CXCL6, CXCL8, CYBA, CYP4F3, DEAF1, DEFA4, DEFB1, DHRS9, DIPK1A, DMBT1, DNPH1, DUSP2, EFHD1,
EIF2S3, EIF5, EIF5A, ELANE, ELF3, ELK3, EMX2, ENPP2, EREG, ERGIC2, F5, FABP1, FADS1, FAM171A1, FARP1, FCER1G, FERMT1, FGFR3, FGG, FKBP11, FOXG1, FXYD5, G0S2, GATM, GIMAP5,
GJA1, GLG1, GNAS, GOLT1B, GPI, GTPBP8, HBB, HILPDA, HNRNPL, HSPA2, HSPB1, ICAM1, IDH2, IFITM1, IFITM2, IFITM3, IFRD2, IGF2BP2, IGFBP5, IL1R1, IL6, IMPDH2, INA, INSR, IRF1,
IRF4, KCNMB1, KDM3A, KRAS, KRT13, KRT17, KRT5, LCN2, LMO4, LOX, LTF, LY6E, MAFB, MEIS2, MGAM, MLF1, MMP1, MMP8, MOK, MT1E, MT1F, MT1G, MT1H, MT1HL1, MT1X,
MT2A, MTF2, MUC5AC, MUC5B, MXI1, MYLK, NCK2, NETO2, NME4, NPRL2, NRGN, OLFM4, PALM, PBX1, PDE2A, PDK1, PDZK1IP1, PFKL, PHB2, PI3, PLAAT4, PLBD1, PLEKHA5, PLPP3, PLXNB1,
PNMA2, POLR2I, POU2AF1, PPARG, PPP1R1A, PPP1R3C, PRAME, PRKCB, PTX3, RAB31, RAD51AP1, RAMP1, RARRES1, RBBP4, RCAN1, RHCG, RPL36, RRAGD, RTL8C, S100A12, S100A7, S100A8, S100A9, S100P, SAP30,
SATB2, SELENOP, SERPINB3, SFRP1, SINHCAF, SLA, SLC1A1, SLC7A1, SMARCD2, SMC1A, SMCO4, SOX11, SPARC, SPINK5, SPRR1B, SRC, ST6GAL1, STAT3, STC1, STEAP1, TFF1, TFPI2, TGFB1I1, TGM2, TIMM9,
TMEM45A, TNC, TNFAIP8, TNFSF10, TPM2, TYRP1, UAP1, UBE2C, UBQLN2, UGCG, VCAM1, VPS51, WNT5A, YIF1A, ZBTB38, ZCCHC14, ZNF148, ZNF91

Down-regulated or lower (244):
ABAT, ABCA8, ABCD3, ABLIM1, ACOT9, ACSL5, ADAM23, ADCY7, ADGRF5, ADH5, ADO, AHCYL2, AHR, AK1, ALDH1A1, ALOX15B, AMIGO2, APBB2, APLP2, APMAP, ATP1A1, ATP8A1, AVIL, AZGP1, BANK1,
BEX3, BMP4, BMP7, BST2, BTBD3, CADM1, CALCA, CAPRIN2, CD1B, CD1E, CD36, CD40, CD55, CD58, CDC25B, CDO1, CDS1, CEMIP, CHODL, CILP, CLCN4, CLU, COL10A1, COL4A3, COL9A3,
COMP, CPB1, CPE, CR2, CREB1, CYB5R1, CYP1A1, DAPK1, DDX3Y, DHRS2, DLC1, DNAJA3, DNAJB6, DNM1L, DOCK9, DPP4, DSTN, DYNLT3, DYRK3, E2F2, EAPP, EFNB2, EGR2, EIF1AY, ESYT1,
FABP4, FABP7, FASTKD5, FBXO2, FILIP1L, FOSB, FTH1, G6PD, GALC, GDF15, GLIPR1, GLRX2, GNA15, GOLGA8H, GPX3, GRAMD4, GREB1, GRSF1, HBEGF, HOXB6, HOXD1, HPGDS, HSPA12A, HSPA5, HSPA8,
IARS2, ID1, IFI6, IFT57, IGFBP6, IL13RA2, INPP5F, ISLR, KCNK12, KCTD9, KDM5D, KLHDC8A, KLHL41, LAMP5, LAPTM4A, LAT2, LCP1, LGALS1, LMNA, LMO3, LPAR6, LPCAT1, LPL, MAF, MAP7,
MB, MBIP, MBOAT7, MEOX2, METRN, MGP, MLLT11, MLPH, MPZ, MRPS30, MTUS1, MYOF, NDP, NEDD9, NEFH, NKX2-1, NLGN4X, NLRP2, NOTCH1, NOTCH2, NOTCH2NLA, NPIPB3, NR4A1, NR4A2, NRIP1,
OBSL1, ODC1, OLFML1, OLFML2A, OPN3, OSBPL10, PAEP, PBX3, PCMTD2, PCSK1, PDGFD, PDZD2, PFKM, PHLDA1, PHLDA2, PIGG, PITRM1, PLA2G2A, PLEKHM1, PNKP, PPP1R13B, PPT2, PROM1, PTGER4, PTPRE,
PTPRN2, PVALB, RAB11FIP1, RALGAPA1, RAP1GDS1, RAP2B, RCAN2, RCBTB2, RCHY1, RET, RGCC, RGS16, RHBDF1, RHOBTB3, RNF139, RPS4Y1, RTN2, S100A10, S100B, SCAF4, SCG5, SECISBP2L, SERPINE2, SFRP4, SGMS1,
SHC1, SIK1, SLC20A1, SLC26A2, SLC2A1, SLC34A2, SLC39A6, SLC46A3, SLC5A6, SLC7A5, SMYD2, SMYD3, SORL1, SPP1, SPRY1, SPRY4, SSBP2, ST3GAL5, STAP1, STK10, STK17A, STS, STUB1, SWAP70, TARP,
TCIM, TGFBI, TIMM22, TIMP1, TMEM255A, TOB1, TOB2, TOX, TPD52L1, TSC22D1, TSPAN13, TTN, TXNRD1, USP6NL, VAMP8, WWC3, ZBTB20, ZNF83, ZWINT
